# AD-66-NV75_1uM

Organism: Homo sapiens
Source: Harmonizome dataset NIBR DRUG-seq U2OS MoA Box Gene Expression Profiles
Set type: drug perturbation
Association: gene-drug perturbation associations by differential expression of gene following drug perturbation
Measurement: gene expression by RNA-seq

Dose=1uM, 3-amino-N-[4-[(3S)-3-aminopiperidin-1-yl]pyridin-3-yl]-6-(2,6-difluorophenyl)pyridine-2-carboxamide, Pim Kinase Inhibitors targeting PIM1, PIM2, PIM3 (Novartis, 24894053)

Increased expression (40):
- RPS28 (ribosomal protein S28)
- RPS18 (ribosomal protein S18)
- MYL2 (myosin light chain 2)
- RPS16 (ribosomal protein S16)
- RPS11 (ribosomal protein S11)
- RPL37 (ribosomal protein L37)
- RPS3 (ribosomal protein S3)
- RPL35 (ribosomal protein L35)
- APRT (adenine phosphoribosyltransferase)
- NOP53 (NOP53 ribosome biogenesis factor)
- C1orf122 (chromosome 1 open reading frame 122)
- ZNF90 (zinc finger protein 90)
- PMEPA1 (prostate transmembrane protein, androgen induced 1)
- PDLIM4 (PDZ and LIM domain 4)
- EIF3G (eukaryotic translation initiation factor 3 subunit G)
- MTHFD1 (methylenetetrahydrofolate dehydrogenase, cyclohydrolase and formyltetrahydrofolate synthetase 1)
- CCDC85B (coiled-coil domain containing 85B)
- UBA1 (ubiquitin like modifier activating enzyme 1)
- TLCD1 (TLC domain containing 1)
- RPL18A (ribosomal protein L18a)
- EEF1D (eukaryotic translation elongation factor 1 delta)
- FBXW5 (F-box and WD repeat domain containing 5)
- MRPL14 (mitochondrial ribosomal protein L14)
- MRPL13 (mitochondrial ribosomal protein L13)
- MYL6 (myosin light chain 6)
- GPR137 (G protein-coupled receptor 137)
- TRMT61A (tRNA methyltransferase 61A)
- RPL28 (ribosomal protein L28)
- RRP9 (ribosomal RNA processing 9, U3 small nucleolar RNA binding protein)
- AURKB (aurora kinase B)
- MPG (N-methylpurine DNA glycosylase)
- TBCB (tubulin folding cofactor B)
- BAG6 (BAG cochaperone 6)
- TIMP1 (TIMP metallopeptidase inhibitor 1)
- KRT17 (keratin 17)
- UXT (ubiquitously expressed prefoldin like chaperone)
- KISS1 (KiSS-1 metastasis suppressor)
- SMTNL2 (smoothelin like 2)
- KRT81 (keratin 81)
- MT2A (metallothionein 2A)

Decreased expression (57):
- DHRS4L2 (dehydrogenase/reductase 4 like 2)
- BUB1 (BUB1 mitotic checkpoint serine/threonine kinase)
- BLMH (bleomycin hydrolase)
- STMN1 (stathmin 1)
- KRT10 (keratin 10)
- YWHAQ (tyrosine 3-monooxygenase/tryptophan 5-monooxygenase activation protein theta)
- CNOT7 (CCR4-NOT transcription complex subunit 7)
- DHRS2 (dehydrogenase/reductase 2)
- LITAF (lipopolysaccharide induced TNF factor)
- SRSF3 (serine and arginine rich splicing factor 3)
- PGK1 (phosphoglycerate kinase 1)
- HMGXB4 (HMG-box containing 4)
- HSP90AB1 (heat shock protein 90 alpha family class B member 1)
- EIF4G2 (eukaryotic translation initiation factor 4 gamma 2)
- OSER1 (oxidative stress responsive serine rich 1)
- PCBP1 (poly(rC) binding protein 1)
- YBX1 (Y-box binding protein 1)
- AKIP1 (A-kinase interacting protein 1)
- HEBP1 (heme binding protein 1)
- THEM4 (thioesterase superfamily member 4)
- GSR (glutathione-disulfide reductase)
- FAM177A1 (family with sequence similarity 177 member A1)
- SLC43A3 (solute carrier family 43 member 3)
- RPS27L (ribosomal protein S27 like)
- EPB41L3 (erythrocyte membrane protein band 4.1 like 3)
- AURKA (aurora kinase A)
- GNAS (GNAS complex locus)
- PFN2 (profilin 2)
- MAGEA4 (MAGE family member A4)
- TMED5 (transmembrane p24 trafficking protein 5)
- DPY30 (dpy-30 histone methyltransferase complex regulatory subunit)
- FCF1 (FCF1 rRNA-processing protein)
- RAN (RAN, member RAS oncogene family)
- TPI1 (triosephosphate isomerase 1)
- PCLAF (PCNA clamp associated factor)
- MPHOSPH9 (M-phase phosphoprotein 9)
- RHOQ (ras homolog family member Q)
- ZSCAN21 (zinc finger and SCAN domain containing 21)
- TIMM29 (translocase of inner mitochondrial membrane 29)
- TBC1D17 (TBC1 domain family member 17)
- BTF3L4 (basic transcription factor 3 like 4)
- RPS20 (ribosomal protein S20)
- ZFP91 (ZFP91 zinc finger protein, atypical E3 ubiquitin ligase)
- HTR1D (5-hydroxytryptamine receptor 1D)
- LCOR (ligand dependent nuclear receptor corepressor)
- RNF103-CHMP3 (RNF103-CHMP3 readthrough)
- CEP55 (centrosomal protein 55)
- SRPRB (SRP receptor subunit beta)
- BCL9 (BCL9 transcription coactivator)
- COPS9 (COP9 signalosome subunit 9)
- MOB1A (MOB kinase activator 1A)
- HEMK1 (HemK methyltransferase 1, mitochondrial release factors N(5)-glutamine)
- ARPC2 (actin related protein 2/3 complex subunit 2)
- CISD2 (CDGSH iron sulfur domain 2)
- TOR1AIP2 (torsin 1A interacting protein 2)
- CCDC6 (coiled-coil domain containing 6)
- WTAP (WT1 associated protein)

Link: https://pubchem.ncbi.nlm.nih.gov/compound/24894053
